# IGSF5

Organism: Homo sapiens
Source: Harmonizome dataset LINCS L1000 CMAP CRISPR Knockout Consensus Signatures
Set type: gene perturbation
Association: gene-gene associations by differential expression of gene A following perturbation of gene B
Measurement: gene expression by L1000 assay

immunoglobulin superfamily, member 5.  (NCBI Entrez Gene Database, 150084)

Increased expression (250):
EIF1AY, RPS4Y1, KDM5D, CDCA4, CPVL, WASHC4, ARPP19, IFI44L, LCN2, SELL, ZMAT3, PLP1, CXCL8, COG7, THBS2, PTK2, TSPAN31, HOMER1, ITM2C, IL6ST, DDX11, RPS27L, TMT1A, DDX3Y, RPL26L1,
ZNF91, RNASET2, GNAS, FCGBP, PRKCA, ABCG2, GSTO1, IGFBP5, NUDT4, CCNG1, CHPT1, GAP43, ID4, OAS2, PTPRZ1, PMP2, SORL1, TIMM8B, EVI2A, CHI3L2, DEFB1, ARHGEF6, CADM1, AP1S2, AK4,
AIM2, GPM6B, GLDC, ZIC1, CARMIL1, P2RX5, FGF13, RGS10, DOK5, LAPTM4B, FUT8, TNC, KYNU, RAB8B, NMB, SURF1, MT2A, GMPR, CXCL14, LY86, LY96, CAPN3, SLC25A15, STOM, ARG1,
PKIA, FABP7, IFIT5, LYPD1, BAMBI, PMEPA1, COX7C, ZNF706, PITX3, NHS, MT1X, NELL2, SYT11, CASP10, SNX10, IFIT3, HERC5, S100B, OLFM4, TCTA, UGCG, MYO5A, MX2, TIMM22, SP110,
FAXDC2, HSPD1, SOX10, OCRL, FAM107A, COX7B, TREM1, DHTKD1, HEXB, TCN1, RPL36, MAL, NPM1, CCL20, LGALS3BP, LXN, IFI6, CDC42SE1, TMEM140, KLF2, FAM30A, LYRM4, VNN1, SLC2A1, MCUB,
OAS1, SRRD, ATP5PD, HNMT, C19orf53, MT1E, NDUFB1, RNF144A, CFI, SCAND1, PPBP, GSTZ1, LIF, ICAM3, MIA, SNHG32, S100A10, TSNAX, COPS7A, GLIPR1, MT1HL1, PFDN4, TSPAN7, FAM162A, CLMN,
HIGD1A, GNA13, AP1S1, PDK1, LGALS13, TENT5C, NSA2, QKI, MRPS16, ATP6V1G1, RAPGEF2, SIRT5, NCOA3, ICAM2, DUOX2, TMEM223, RPS26, HTRA1, DIRAS3, RNF128, COX5B, IFI27, TMOD1, NPY1R, RMDN1,
MX1, PEBP1, MRPL57, LAGE3, BMP7, TRIM22, UQCRH, FRZB, PIP4K2A, ASPA, COQ10B, ITGAE, CD48, FAR2, MLX, SPINK4, MFAP3L, COPZ2, SPINK1, PFN2, GAPDH, POLR3G, CLINT1, DLX2, CTSB,
NES, MCUR1, GATM, DEFB4A, RCAN1, ARHGAP32, GSTM3, OPHN1, PHACTR1, ELOVL2, GFRA1, GPRC5B, PECR, ARMCX1, DCBLD2, PDE8B, CITED1, SERINC3, OSBPL9, IFIT1, STIMATE, LY9, NDUFC1, TNFRSF12A, GTF2H2B,
GSPT2, SLAMF7, SNRPD2, MAN1C1, STX12, LGALS3, H2AC6, SPCS3, SORD, FCMR, HAL, FAM222B, FMO4, CCDC6, CYBA, BCAS2, RSAD2, ABCA1, NHP2, PADI2, LIPT1, PNO1, IFI16, RRAGD, GPR137B

Decreased expression (248):
MAP7, XIC, SMC1A, NFATC3, DSP, SCGB1D2, CEACAM6, PTGS2, STXBP2, FGFR3, ALDH1A1, BAD, CEBPA, ENPP2, RGCC, KRT7, ZDHHC11, AGR2, KCNK3, BASP1, EXPH5, GJA1, CPB1, JPT2, ARNT2,
SIK1, COL4A5, SNAP25, DDAH1, GREM1, KDM6A, IRF6, PLXND1, FASN, COL15A1, GLOD4, PERP, NXN, SLC38A1, RAPSN, TENT4A, PPL, EIF1AX, PDHX, TFF3, SCGB2A2, AQP3, MTCL1, PDCD6, SPINT2,
PIP, KRT8, MAOA, LIMCH1, SLC6A8, DDX3X, MGLL, SEPTIN10, BSG, HPGD, LTF, NLRP2, TRAPPC3, DLG5, MYO6, PRG2, TOX3, CD40, TSC2, SLIT2, ZNF395, GOLM1, BCAP31, CDC42EP3, TPSAB1,
KRT18, SRGN, STK39, EXT1, SCGB2A1, PLPP2, EGFL6, TRIB3, UBA1, LOXL1, EFHD2, FLNA, WLS, ACSL1, DACH1, CXCL9, SDHA, SLC25A1, SDHAP1, PUDP, RAD51AP1, PAXIP1, MEX3D, DAB2, CACNA2D2,
LAMA5, SPARCL1, PSMD3, MUC5B, CALD1, TP63, PDGFRA, GSE1, RAMP1, DNMT3A, NAXD, EIF2AK2, CHGB, ARHGAP29, TPM2, FTH1, ELANE, PRSS8, TGFB1, PLXNB2, PRTN3, ABCG1, LGR4, CST6, ACADVL,
GSTA1, CHN1, AGTR1, ATP2A3, EREG, NEAT1, FSTL1, FGFR1, BICC1, PLXNA2, MED14, IFT122, DGS2, RGS13, TCEAL9, DNMT1, DGKZ, NNMT, CBX1, CRIM1, GNAI1, FBLN1, KDELR1, AP2M1, CCNB2,
MEIS1, MARCHF6, CACNA1D, CITED2, CTSV, TST, H2BC5, MED22, SREBF1, CCL13, KIF20A, DUSP2, PKD1, COL4A6, FZD10, FBN2, FARP1, AKT1, TMSB15A, MEST, SPINT1, COXFA4L2, ACTN4, TSPAN12, ESPL1,
PLXNA1, CAMKK2, RALGPS1, KIDINS220, BCAT2, CDC25B, FABP4, ZNF331, PTK7, WDR7, UPF3B, NUPR1, COL1A2, CST1, GOLGB1, PRPF8, RCAN2, SLC3A1, CACNB2, LRP5, SNRNP200, CLIP2, ABCA2, EPS8L2, NINL,
P4HTM, TRPM4, MMP2, TLN1, PLA2G4A, SFTPD, EXOC3, RAD23B, SNRPB, INA, PLCXD1, KRAS, PMM1, RIN2, ELAPOR1, CD46, SLC1A1, PMP22, LRFN4, COL6A2, ISYNA1, PKP2, GNA11, ARID1A, CRCT1,
TCIM, KRT19, PRAME, FOXM1, ZNF750, BGN, SCGB1A1, VCP, KCNH2, SEMA6A, CNOT3, CRISP3, RACGAP1, KRT5, SHC1, PGD, EIF3B, PTMS, SLC16A6, DSC2, G6PD, INTS1, UPK1B

Link: https://ncbi.nlm.nih.gov/gene/150084
